Organism: Homo sapiens
Source: Harmonizome dataset LINCS L1000 CMAP CRISPR Knockout Consensus Signatures
Set type: gene perturbation
Association: gene-gene associations by differential expression of gene A following perturbation of gene B
Measurement: gene expression by L1000 assay

Increased expression (249):
RPS4Y1, OLFM4, DLK1, RAD23B, OLFM1, LGALS13, TFF3, ARID4A, FRZB, SKIC8, CPB1, SELENBP1, SLC25A13, RNASE1, SUB1, ARMCX2, H2AZ2, AKR7A3, KIF20A, LMNB1, EIF1AY, NMU, CDC20, ITGAE, SIRT3,
CTNNAL1, MT1E, FCGBP, PCP4, CLCA1, AKR7A2, TMEM158, COL1A2, LGALS1, CNN3, LAPTM5, MAD2L1, CD320, POLE2, JCHAIN, BEX1, ZBTB18, HMGB2, CXCL12, ELAPOR1, IFITM2, PTN, ERLIN2, TRMT5, DMBT1,
CDC42, CYP2B6, IFITM3, FKBP1B, NUCKS1, NES, GTPBP8, LSM5, DLGAP5, HGSNAT, COQ2, EIF5A, KDM5D, OIP5, PPP3CB, PRKAR2B, SLC26A3, FOXF1, PIGR, TSPAN6, RBFOX1, COL3A1, SEC23A, ENPP1, HMGN2,
MB, WFDC2, CD177, TMEM14B, PTP4A2, NEK2, PCSK6, LRRC17, KCNJ2, MAP2K6, C1orf174, CRABP1, FUCA1, MS4A12, NBL1, MEX3D, IL2RB, RPIA, PRDX2, NDRG2, COPS4, EPAS1, GUCA2A, NTRK2, SPTSSA,
IFITM1, SEMA4C, GLUL, APOC1, ZG16, KRAS, CA4, POLB, GALNT1, DLX5, SKP2, CENPE, MSX1, PDLIM3, G3BP2, SERPINB9, MCM6, CHMP4A, NMT2, ACTB, ID1, ECI2, PARM1, PCSK1, NID2,
LRRC40, GALC, SCG5, EIF4E, BTBD2, AIMP1, CPS1, BASP1, CGA, RBX1, GPM6B, PIMREG, SPINK4, SNCAIP, SLC25A11, SERPINA3, TFPI2, YWHAH, IGFBP5, ADH1C, TXNIP, CCNB2, PTP4A1, MXRA7, DNMT3B,
PENK, ABHD17A, APOC2, RBM3, GINS2, SEPHS1, NPM3, LIN7C, MED28, DHRS11, PTCH1, PRC1, SLN, COMMD8, IMPA2, NDN, FSTL1, CEACAM7, KIF1B, H2AZ1, CMPK1, RPS6KA5, UNC13B, CPM, IGFBP2,
DEFA5, MEF2C, APOA2, HADHA, CHP2, HMGB3, DHDDS, HSPB6, FST, UGT2B17, FBXO21, CAPZB, CCKBR, MT1F, SLC26A2, HNRNPA0, ARB2A, SDHAF3, TTC19, HIGD1A, NRGN, GCG, SSX2IP, NRIP3, GNB1,
EPB41L4B, SRSF3, HLA-DQA1, TIPRL, DIRAS3, CA11, SNRNP40, AQP8, LOC283683, MRPL20, RTN2, NR2F1, INPP5A, CCNB1, DCPH1, LYN, RRM1, BMP5, TBL1X, CFI, TMT1A, CDCA4, ADH5, PRKCB, PPIH,
UBE4B, PPP1R2, UBE2N, PFN1, APLP2, FXYD1, ENOPH1, PDIA3, MYOC, TRAPPC3, NR3C2, PSMA2, CNNM4, SRRM1, LGMN, REG3A, TMEM38B, POLE3, ATP1A2, APOA1, LSM2, PPP1R17, DESI1, SLC16A1

Decreased expression (249):
HSPA1A, XIC, OAS1, NT5E, MX1, QPCT, LGALS3BP, MX2, IFI44L, KRT7, LAMP3, MAGEA3, IRS2, MVP, THBS2, DMTF1, GPNMB, OAS3, PRAME, PFKP, UBE2L6, IFIT3, CXCL11, GRB7, INHBA,
SLC1A1, DIPK1A, HSPA6, S100P, AMIGO2, PIEZO1, NDRG1, AQP3, BAMBI, HERC6, KLK10, GADD45A, IFIH1, S100A10, GALNT14, ADM, DKK1, HSPB1, AKR1C2, AHNAK2, IFI44, LYPD1, IRF7, OAS2, RNF128,
HSPH1, S100A9, SCEL, NPIPB3, TRIM29, GREM1, EGR1, IFIT1, MFAP5, GPRC5A, PKD1P1, LAMC2, SULT1C2, DNAJA1, IFI27, S100A8, UPK1B, PTK2, ACSL1, SIRPA, PSCA, CXCL10, PMAIP1, NPAS2, XAF1,
CAV2, RIGI, EHD3, ITGB4, SAMD9, SP110, JUP, GRN, SAMD4A, TBC1D8, SLC7A7, DOCK4, RGCC, ASAP2, AKR1C1, RRAGD, EDN1, DEFB1, TIPARP, COMT, PLXNA1, CYP4B1, FILIP1L, GAB2, TNIP1,
ALCAM, PERP, KCNJ15, GPR87, INAVA, USP18, ABCG1, SLC18A1, ACTA2, APOL1, PXDC1, PODXL, ISG20, KRT81, C5AR1, MAFB, RABEP2, MAST4, OSBPL3, RIPK2, CLIC5, IL15, HSPA8, HTR2B, PARP12,
RSAD2, CALB1, ALDH3B1, SEMA3C, BLNK, LRRFIP1, ARID5B, STX4, TNFAIP2, TES, MAGEA12, ME1, MYRF, ISG15, SH3YL1, TGFA, BIK, SCPEP1, CAMK2N1, TOX3, INPP4B, ACAA1, IL1RN, STK26, AEBP1,
ATF3, CST1, NEDD9, RGS5, HSP90B2P, SLC31A2, LMCD1, RUNX1, RBMS1, NPIPA1, CLCA2, AREG, UBASH3A, MYO1C, KRT14, MALT1, LAMB3, ZNF185, FRMD4B, ECM1, BGN, SERPINB5, KYNU, LOC105375355, ZBED2,
PABPC3, COL11A1, HMGA1, PTPRK, LAMB2, FXYD2, ARAP2, TRIB3, CHST11, EMP1, AHSA1, ABLIM1, SYT17, PPL, ASS1, MYOF, SLC2A5, CALML5, SETD5, JAK1, TNFRSF21, CXCL1, GUSBP3, SP100, ATOX1,
MPDZ, DNAJC2, PWP1, DNAJC6, EPS8L2, EIF6, KRT17, ASAP1, CYP24A1, MBD2, DSP, ITGA3, IL17RA, PDZD2, PLOD3, ITM2C, ITSN2, PDXK, ZMYM2, MYO6, IER3, PAWR, MGLL, IGF2BP2, ZNF281,
SPR, GPI, HLX, PRKD2, RGS13, KANK1, TUFT1, LARP1, PARP8, ABHD2, KRT23, PRTN3, JMJD6, ANXA3, SART1, LIMK2, NCOR2, DST, TAOK3, DAAM1, RHBDF2, CLDN1, PDZK1IP1, RAMP1

Gene list: PLXNA4
plexin A4.  (NCBI Entrez Gene Database, 91584)
Link: https://ncbi.nlm.nih.gov/gene/91584
